Gene list: BE-41-AV63_0.1uM
Species: Homo sapiens
Database: Harmonizome dataset NIBR DRUG-seq U2OS MoA Box Gene Expression Profiles
Description: Dose=0.1uM, Miglitol, SGLT-3 Activators;alpha-Glucosidase Inhibitors targeting GAA, SLC5A4 (Novartis, 441314)
Link: https://pubchem.ncbi.nlm.nih.gov/compound/441314
Set type: drug perturbation
Association: gene-drug perturbation associations by differential expression of gene following drug perturbation
Measurement: gene expression by RNA-seq

Increased expression (37):
RPLP2 RRP7A CTSA GNA12 RBM3 NME1 NTMT1 RPL31 BLVRB SPCS1 THOC6 ELOB CDC20 CPA4 UQCR10 PPDPF SELENOW LGALS1 RPL37A MCM5 RPS15 STOML2 CORO1C RPL18A PLIN5
CCNI APEH SRMS NDUFA11 FBXW7 MYL12B COX8A PHPT1 TRAP1 CS SF3B6 VMP1

Decreased expression (9):
- LPIN1 (lipin 1)
- CRTC3 (CREB regulated transcription coactivator 3)
- ELAVL1 (ELAV like RNA binding protein 1)
- ZNF672 (zinc finger protein 672)
- PRPF40B (pre-mRNA processing factor 40B)
- EPHB4 (EPH receptor B4)
- SEC62 (SEC62 preprotein translocation factor)
- TMEM167B (transmembrane protein 167B)
- PER3 (period circadian regulator 3)
